CSNK1E knockdown 96h HEPG2
Homo sapiens, Enrichr library L1000 Kinase and GPCR Perturbations

Set type: genes differentially expressed after knockdown, knockout, mutation or overexpression of the named gene
Resource: https://clue.io/

Up-regulated or higher (300):
ACKR2, ACTL7B, ADAM22, ADCY2, AGRP, ALKBH1, ANGEL1, ANKMY1, ARHGAP17, ARHGEF11, ARL15, ASCC1, ASCL3, ASIC2, ATF7IP2, ATG10, ATP1A2, ATXN3, BBS9, BMP10, BMP3, BRAP, BTRC, C11orf71, C6,
CACNA1B, CACNA1E, CADPS, CAPN10, CBFA2T2, CBX8, CCNH, CCT6B, CD209, CDK5R2, CDK5RAP3, CEP131, CES3, CFAP74, CHAT, CHRM3, COASY, CPLANE2, CRB1, CREB3, CRHR2, CRYBA4, CSTF2T, CXXC4, CYLC1,
CYP2C18, CYP2D6, CYP4F8, DCAF17, DCHS2, DDN, DNAAF1, DNAI2, DRICH1, DTNA, DUSP11, DUSP2, DYM, EEF1A1, EFCAB6, ELP6, ENOSF1, EPB41L5, EPHA5, EPPIN, EPS15L1, ERH, EVI5, FAM204A, FAM76A,
FBL, FBXO41, FCGR2A, FEM1C, FGF23, FLJ20712, FOXK2, FSTL4, FYCO1, G3BP1, GABRA4, GADD45A, GADD45GIP1, GAPDHS, GCKR, GCM1, GDNF, GID4, GP6, GPX5, GSK3A, GSN-AS1, H3-4, H3C1, H3C3,
HCN4, HIF3A, HOXA4, HOXD9, HSD17B3, HSD3B1, HSF2, HTR1A, ID2B, IFT56, IL17A, IL23A, IL36R, INHBA, INSL3, IQSEC3, IRS4, IRX5, ITPK1, IZUMO4, KAT6B, KCNE2, KCTD17, KHDRBS2, KIF17,
KIF25, KLHL18, KLHL28, KMO, KRT36, L3MBTL1, LATS1, LCOR, LCT, LENEP, LOC100130331, LOC100287483, LOC100507164, LRRC37A3, LY6G6E, LYZL6, MAP1A, MAP2, MAPK8, MASP1, MCPH1, MDM2, MED25, MMACHC, MRPL39,
MRPL4, MRPS12, MST1L, MTNR1A, MX2, MYF5, N4BP2L2-IT2, NAALADL1, NAT8B, NAV3, NCAPH2, NDUFAF5, NF1, NFATC1, NFKBIB, NINJ1, NMT2, NOP53, NPAS3, NPHP1, NPY2R, NR2C2, NR5A1, NUDC, NXPH4,
OCLM, OR6A2, P4HB, PCNX2, PDCD11, PDE3A, PDGFB, PDLIM5, PHAF1, PHC3, PHLPP2, PIAS2, PIK3R4, PLCB1, POLD1, PPM1A, PPP2R2B, PPP4R3A, PRAMEF10, PRDM10, PRKX, PROC, PRPH2, PRPSAP1, PRX,
PSG11, PSMA6, PSMD5, PTEN, PTGFR, PYGL, QPCTL, RAB33B, RANBP17, RAP1A, RBMXL2, REG3A, REPS1, REV1, RIGI, RLBP1, RNF19B, RPL18, RPL32, RPS14, RPS23, RPS3A, RPUSD2, RRP1B, RSL24D1,
RYBP, SDC2, SH3BP4, SHC3, SIK2, SIX2, SLC12A6, SLC38A3, SLC49A3, SLCO1B1, SLIT3, SMAD4, SNHG32, SNIP1, SOCS7, SOX30, SPATA31C2, SPIDR, SPTBN5, SREK1IP1, SRGAP3, STAM2, STAU1, SUGP1, SYBU,
SYN1, TAF7L, TAPT1, TAS2R16, TBXT, TET3, TFCP2, TMA16, TMEM209, TMEM212, TMSB4Y, TMT1A, TNFSF18, TOX, TPD52L2, TRAPPC6A, TRIM52, TRIM8, TRIP11, TRPC7, TRPM3, TRPV5, TSHZ2, TTC33, ULK4,
URB1, VPS33A, WSCD2, XPNPEP3, YIPF4, ZBTB20, ZC3H14, ZCCHC4, ZFAND6, ZFR2, ZIC4, ZKSCAN5, ZNF197, ZNF205-AS1, ZNF211, ZNF224, ZNF280B, ZNF287, ZNF460, ZNF473, ZNF669, ZNF701, ZNF79, ZNF821, ZNRF4

Down-regulated or lower (300):
AARS1 ABCC10 ABCF3 ACAD10 ACADVL ACHE ACOT9 ADGRE5 ADORA1 AGAP2 AGPAT3 AKT2 ALG12 ALG3 ALK ALOX12B ANXA4 AP2A2 APEH APEX1 ARF5 ARFRP1 ARHGAP1 ARHGAP11A ASMT
ATP10A ATP6V1F BAD BBC3 BBLN BCKDK BCL2 BIN1 BLVRA BRCC3 BRF1 BTBD2 BUB1 C1orf159 C1QTNF1 C3 C6orf47 CAPN15 CCDC85B CCHCR1 CCN2 CDC7 CDK10 CDKN2A-AS1 CEP290
CFL1 CHRD CHRNG CIAPIN1 CLTB COG2 COX8A CPNE6 CRY2 CSNK1E CSNK1G1 CTSD CUL9 CYP7B1 CYTH3 DCAF16 DCAKD DCTN2 DGKZ DLG4 DNAJC3 DNASE1L2 DPH5 DPYSL2 DRC4
DRG2 DSTNP2 DUS4L DYNC1I2 E2F1 EEF1G ELAVL3 ELP1 ENTPD2 EPHA3 EPN1 ERO1A ETFB EXTL3 FAAH FAM120A FAM66D FANCA FASTK FAT1 FBXL8 FGF6 FPR2 GIPR GJB3
GLP1R GMPPB GNAS GOLGA8G GP1BB GPR52 GPSM2 GRN GSDMD GTSE1 GUCA1B GYS1 H2BC13 HAND2 HBQ1 HBZ HDAC6 HGD HGH1 HNF1A HTR5A HTR6 HUNK IGF2-AS IGHG1
IL2RA INPP1 ITGB4 JAG1 KAT8 KCNA3 KCNA5 KCNK7 KIR2DL2 KRT23 LEPROT LILRA6 LIMS2 LINC00312 LMX1B LOC100129648 LOC100287590 LOC100507630 LOC282997 LRRC75B LUZP1 LUZP2 MAP1LC3B MAPK13 MAPK3
MBD3 MCCC1 MED22 MELTF MLH1 MMP7 MPG MPL MPST MPV17 MRPS14 MTHFR MTO1 MYL11 NAA80 NAGLU NCAPG2 NDUFA9 NDUFB4 NECTIN1 NFATC2IP NISCH NIT1 NKX6-1 NLRX1
NOP14-AS1 NOX1 NPDC1 NSUN5P2 NUMA1 NYX OR10C1 OR1A1 OR5I1 OXLD1 PARP3 PCDHGB6 PCNA PDCL PEX10 PFKFB4 PFN1 PGBD5 PIGO PKMYT1 PKP3 PLEKHA5 PLIN2 PMM2 POLD3
POLR3K POU3F4 PPP1R11 PRCP PRDM5 PRDM8 PREX2 PSMD2 PSORS1C2 PSPN PTDSS2 PTGES2 PTPN1 PXDN RAB11FIP5 RAB26 RACGAP1 RAD51D RCE1 RECQL4 RECQL5 RHOT2 RITA1 RNF128 RPS29
RRM1 RRP7A RRP9 RTEL1 RUSF1 RWDD3 S100A13 SAMD4A SCAF11 SCN1B SDHA SEC24A SEPTIN2 SETMAR SFI1 SH3BGRL3 SIRT5 SLC16A4 SLC18A1 SLC22A6 SLC25A10 SLC25A11 SLC25A6 SMAD9 SNTA1
SQSTM1 SSH1 STAT5A STK38 STX4 SZT2 TAFAZZIN TAPBP TBX4 TCL6 TEDAR TEX261 TEX264 THTPA TINF2 TM2D1 TMEM109 TMEM214 TMEM238L TNFRSF21 TNK2 TNS4 TPP1 TRBV10-2 TRIM66
TSR2 UBE2A UBE3C URGCP USP19 UTP14A VAT1 VCX2 VPS13D WDR13 WDR55 XYLB YIF1B ZDHHC24 ZFYVE21 ZNF207 ZNF263 ZNF358 ZNF37BP ZNF385D ZNF467 ZNF586 ZNF672 ZNF688 ZNF764
